CPC006 MCF7 6H-auranofin-10.0
Homo sapiens, Enrichr library LINCS L1000 Chem Pert

Set type: genes differentially expressed after treatment with a drug or compound
Resource: https://clue.io/

Up-regulated or higher (96):
ABCA5, ACSBG1, ADAM17, ADCY2, ADH5, AKR1B1, AMDHD2, ANGEL2, ANK1, ANKRD12, ANO1, ANO2, ARHGAP33, ARHGAP35, ARID1A, ARL6IP1, ASMTL, ATP11A, ATP2B3, ATP6V0E1, ATXN2L, BAG4, BBX, BCLAF1, BHMT,
BLCAP, BSPRY, BTN2A2, BTNL2, CACFD1, CACNA1I, CALU, CARMIL1, CCL25, CCR9, CD40, CD7, CD81, CDC40, CEP43, CEP76, CLDN7, CLN3, CREM, CYLD, DBP, DDX31, DICER1, DLEC1, DNAJC9,
DTL, EN1, EP300, FAM149B1, FAM153A, FOXC2, FPR2, GGA2, GLP2R, GMFB, GRN, HEMK1, HERC6, HNF4G, HNRNPAB, HSP90B1, HSPH1, IGFBP1, IGHM, IMPG1, ITGB5, JPT2, KIF18B, KIRREL1, KLHL21,
LAP3, LOXL1, MELK, NREP, PLCB3, PTK2B, REEP5, RITA1, SH3BP5, SMYD3, SNHG32, SUV39H1, SYNGR3, UTP14A, VEGFB, ZNF440, ZNF586, ZNF93, ZNHIT1, ZPBP, ZRSR2

Down-regulated or lower (94):
- ACOX1 (acyl-CoA oxidase 1)
- ACTB (actin beta)
- ADK (adenosine kinase)
- ALDH7A1 (aldehyde dehydrogenase 7 family member A1)
- ALDOC (aldolase, fructose-bisphosphate C)
- ANKHD1 (ankyrin repeat and KH domain containing 1)
- APMAP (adipocyte plasma membrane associated protein)
- APOOL (apolipoprotein O like)
- ARID3B (AT-rich interaction domain 3B)
- ARID5B (AT-rich interaction domain 5B)
- ATP5F1D (ATP synthase F1 subunit delta)
- ATP8B2 (ATPase phospholipid transporting 8B2)
- BCL6 (BCL6 transcription repressor)
- BLTP2 (bridge-like lipid transfer protein family member 2)
- CCDC33 (coiled-coil domain containing 33)
- CCDC40 (coiled-coil domain 40 molecular ruler complex subunit)
- CD3G (CD3 gamma subunit of T-cell receptor complex)
- CD84 (CD84 molecule)
- CDC14B (cell division cycle 14B)
- CDK7 (cyclin dependent kinase 7)
- CES3 (carboxylesterase 3)
- CLDN11 (claudin 11)
- CLINT1 (clathrin interactor 1)
- CLN5 (CLN5 lysosomal BMP synthase)
- CMKLR1 (chemerin chemokine-like receptor 1)
- CNOT4 (CCR4-NOT transcription complex subunit 4)
- COG4 (component of oligomeric golgi complex 4)
- COPB2 (coat protein complex I subunit beta 2)
- CSGALNACT2 (chondroitin sulfate N-acetylgalactosaminyltransferase 2)
- CTRL (chymotrypsin like)
- CTTN (cortactin)
- CXCR5 (C-X-C motif chemokine receptor 5)
- CYSLTR1 (cysteinyl leukotriene receptor 1)
- DAXX (death domain associated protein)
- DCAF6 (DDB1 and CUL4 associated factor 6)
- DCP1A (decapping mRNA 1A)
- DCPS (decapping enzyme, scavenger)
- DDB2 (damage specific DNA binding protein 2)
- DEGS1 (delta 4-desaturase, sphingolipid 1)
- DGCR6L (DiGeorge syndrome critical region gene 6 like)
- DMTF1 (cyclin D binding myb like transcription factor 1)
- DNAH17 (dynein axonemal heavy chain 17)
- DYNLL1 (dynein light chain LC8-type 1)
- EHBP1 (EH domain binding protein 1)
- EPHA3 (EPH receptor A3)
- ERG28 (ergosterol biosynthesis 28 homolog)
- ETF1 (eukaryotic translation termination factor 1)
- ETV7 (ETS variant transcription factor 7)
- EXOC2 (exocyst complex component 2)
- FAM162A (family with sequence similarity 162 member A)
- FARP1 (FERM, ARH/RhoGEF and pleckstrin domain protein 1)
- FBLN1 (fibulin 1)
- FOXA2 (forkhead box A2)
- FOXD2 (forkhead box D2)
- GNAS (GNAS complex locus)
- GNPAT (glyceronephosphate O-acyltransferase)
- GPAA1 (glycosylphosphatidylinositol anchor attachment 1)
- GPLD1 (glycosylphosphatidylinositol specific phospholipase D1)
- GPM6A (glycoprotein M6A)
- HAND2 (heart and neural crest derivatives expressed 2)
- HGF (hepatocyte growth factor)
- HLA-DRA (major histocompatibility complex, class II, DR alpha)
- IARS2 (isoleucyl-tRNA synthetase 2, mitochondrial)
- ITGB3BP (integrin subunit beta 3 binding protein)
- KLHL35 (kelch like family member 35)
- KRT84 (keratin 84)
- LSR (lipolysis stimulated lipoprotein receptor)
- MNAT1 (MNAT1 component of CDK activating kinase)
- NAV2 (neuron navigator 2)
- NAXD (NAD(P)HX dehydratase)
- NPAS2 (neuronal PAS domain protein 2)
- NQO2 (N-ribosyldihydronicotinamide:quinone dehydrogenase 2)
- P2RY2 (purinergic receptor P2Y2)
- PLEKHH3 (pleckstrin homology, MyTH4 and FERM domain containing H3)
- PPID (peptidylprolyl isomerase D)
- PTPN13 (protein tyrosine phosphatase non-receptor type 13)
- PUM2 (pumilio RNA binding family member 2)
- SATB1 (SATB homeobox 1)
- SGF29 (SAGA complex associated factor 29)
- SKIC2 (SKI2 subunit of superkiller complex)
- SLC38A6 (solute carrier family 38 member 6)
- SMNDC1 (survival motor neuron domain containing 1)
- SPAG7 (sperm associated antigen 7)
- STAT5B (signal transducer and activator of transcription 5B)
- TALDO1 (transaldolase 1)
- TANC2 (tetratricopeptide repeat, ankyrin repeat and coiled-coil containing 2)
- TBKBP1 (TBK1 binding protein 1)
- TMCO1 (transmembrane and coiled-coil domains 1)
- TMEM230 (transmembrane protein 230)
- TMEM97 (transmembrane protein 97)
- TSPAN3 (tetraspanin 3)
- USP6NL (USP6 N-terminal like)
- VAV3 (vav guanine nucleotide exchange factor 3)
- ZNF451 (zinc finger protein 451)
